# LJP008 MCF7 24H-(+)-JQ1-0.12

Organism: Homo sapiens
Source: Enrichr library LINCS L1000 Chem Pert
Set type: genes differentially expressed after treatment with a drug or compound
Resource: https://clue.io/

Up-regulated or higher (51):
ADAM10, ALCAM, ALDOC, ANGPT1, ASMTL, BEX1, CCDC92, CEMIP2, CES1, CIRBP, CITED2, CLIC3, CNOT4, CTSK, DCTN3, DDIT4, FGFR3, GLRX, GULP1, H1-2, HLA-C, HNMT, IGFBP5, ITGA6, JAG1,
MAP1A, NEBL, OSR2, PAPSS1, PBX1, PIK3R1, PLN, PLPP3, PPP3CA, PTCH1, PYCARD, RECK, SERPINI1, SH3YL1, SRGN, STC1, STOM, TBX3, TMEM47, TPM2, TXNIP, VCL, VCP, VEGFC, VIM,
WNT5A

Down-regulated or lower (61):
ABLIM1, ACAA2, ACSL1, AZGP1, BDH1, CALR, CD200, CD36, CHI3L1, COL1A1, COL4A2, CPE, CXCL14, DPT, EGR1, FABP5, FHL2, GPX3, ICAM3, IER3, IFRD2, JADE2, KIF14, KIF20A, KRT18,
LAMP3, LGALS3BP, LSM5, MGLL, MINDY1, MSLN, MUC1, MYO5C, NEFL, NETO2, NMU, NPTX2, NT5DC2, PARP2, PDLIM1, PDZK1, PHLDA1, PLK1, POLE2, PRSS23, PYCR1, RFC3, SCNN1A, SELL, SERPINA1,
SLC43A3, SLC5A3, SNX10, SPDEF, SPINK1, SPON1, TM4SF1, TMEM176B, TSPAN4, URI1, VCAN
